# Resmethrin

Organism: Homo sapiens
Source: Enrichr library LINCS L1000 Chem Pert Consensus Sigs
Set type: genes differentially expressed after treatment with a drug or compound
Resource: https://maayanlab.cloud/sigcom-lincs/#/Download

Up-regulated or higher (248):
ABAT, ABCA1, ABCB1, ABCC3, ACAT1, ACO1, ACP6, ACTN1, AGPAT5, AGR2, AGT, AK4, AKR1C1, AKR1C2, AKR1C3, AKR7A2, AKR7A3, ALCAM, ALDH1A1, ALDH1A2, ALDOB, ANPEP, ANXA5, ARAP2, ASRGL1,
ATIC, ATP1A2, ATP6V1D, AXL, AZGP1, B4GALT5, BAG3, BEX1, CA12, CA2, CALML4, CAMK2N1, CAPG, CCDC86, CD1D, CD1E, CDC20, CDH2, CHI3L2, CHORDC1, CIAPIN1, CKB, COCH, COL4A5, COL4A6,
COTL1, CPVL, CRYBG1, CTNNA2, CTNND2, CTSG, CTSH, CTSZ, CX3CR1, CXCL12, CXCL14, DERA, DKK1, DNAJC12, DPYSL2, EDEM1, EEIG1, ELK3, ELL2, ELOVL2, ENO1, ENO2, EPB41L3, EPHX2, ERBB4,
ERH, EXOSC4, F3, FABP5, FABP7, FBN2, FBP1, FCER1A, FKBP4, FOSL1, FUT8, FZD2, GALNT10, GASK1B, GATM, GLIPR1, GNAQ, GOT2, GPI, GREB1, GRIA2, HACD3, HCK, HOMER1, HOXB6,
HSPA2, ID1, ID3, IFRD2, IGFBP6, IL32, IRS2, ITGA6, ITGAM, ITGB2, ITGB4, JMJD6, JPT1, KBTBD11, KCNJ16, KDM3A, KLF7, LASP1, LAT2, LCP1, LDLRAD4, LGALS2, LGALS3BP, LPXN, LSM5,
LSR, LST1, ME2, MEX3D, MFAP3L, MGLL, MMP3, MRPS12, MRPS2, MRPS7, MS4A1, MSN, MT1E, MT1F, MT1G, MT1H, MT1HL1, MT1X, MTHFD1, MVP, MYO1B, MZT2A, NACC2, NETO2, NHERF1,
NUP85, OXTR, P2RX5, PAK1, PCDH9, PCK2, PCSK1N, PDE4A, PDE8B, PDZK1, PDZK1IP1, PFKFB3, PGAM1, PHKA1, PHLDA1, PKM, PLAC8, PLAT, PLEK2, PLEKHB2, PLIN2, PLK2, PLOD2, PMM2, PNMA2,
PODXL, POSTN, PPIF, PRKCA, PRNP, PSAT1, PTHLH, PTPA, PTPRE, PWP1, RASSF4, RBM47, RBP1, REG1A, RIC8A, RNASET2, RNF128, RRAS2, SALL1, SALL2, SAMSN1, SCG5, SCN3A, SEC14L2, SENP6,
SERPINA1, SERPINE2, SIAH2, SIRPA, SLC16A1, SLC2A1, SLC2A5, SLC39A8, SLC47A1, SLC7A11, SLC7A5, SNX10, SORBS1, SPEN, SPINT2, SPOCK1, SPOCK2, SPRED2, SRC, SRSF1, STK39, STX3, SULT1C2, SUPT16H, SUPV3L1,
TBC1D1, TBC1D9, TCEAL2, TCN1, TFF1, TIAM1, TLR4, TMEM164, TMEM176B, TMEM94, TPBG, TRIM14, TRIP6, TSPAN7, TSR1, UBR4, UCHL1, UPP1, VAT1, WDR12, YKT6, ZNF516, ZW10

Down-regulated or lower (241):
ZC2HC1A, SERPINB1, IDI1, VPS13B, PAEP, SLPI, PIN1, CXADR, VAMP8, LIMCH1, TTC3, SPRR1B, APOLD1, SKAP2, PLEKHF2, GJA1, KLHL24, ZKSCAN1, ZSCAN16, UAP1, UFD1, TM9SF3, RARRES1, TMSB15A, OS9,
ABCC4, ACTA2, CLU, HPSE, PDE4DIP, EBAG9, WWC3, PLS1, CLIC4, ODC1, TPM2, ATP5MC2, GAS1, ATF4, EFEMP1, SCGB2A2, TSC22D1, NID2, SCGB2A1, TMT1A, CRISP3, EIF2S3, RNASE1, SPON1, SERPINF1,
FAM171A1, SQLE, MECOM, UBE2G2, GLTP, FLOT1, SCNN1A, NRN1, DPY19L4, HBB, ZNF721, FOSB, CYP1A1, GTPBP8, ZSCAN18, KRT5, PPA1, KLF5, FBN1, SPARCL1, TUBB6, YPEL5, JUP, MAMLD1, TACSTD2,
ZNF586, TOB1, NPIPB3, PTGER4, SERPINI1, NCALD, SPRR3, PALMD, TM4SF1, BRD2, AUTS2, KLK6, NDUFB7, PLAGL1, KRT10, PHF20, TPSAB1, ANAPC5, TIA1, DEPTOR, PDE1A, KLK7, NUPR1, SPAG1, CDH1,
GLO1, MEIS1, PMP22, AKAP9, COQ8A, ENPP4, RNF139, EMP2, TRIM29, EEF1D, ZNF44, BTG3, PPL, NMRK1, TMEM50B, PLAAT1, S100A9, EIF4A2, MYC, ATF3, COX7A1, WFDC1, KCNJ2, PELI1, PDIA3,
TAF7, TGFBR3, BMI1, S100A2, SLC26A2, GPX7, TCTA, KRT23, EPYC, NPR3, TSPO, MPC1, CD34, ST6GALNAC5, DEGS1, ANKRD46, CFH, FOXC1, TPSB2, CST6, SMYD2, ENC1, RUNX1T1, ZNF160, RBM34,
LUM, MUC16, VPS28, PDLIM3, PDGFRA, KRT7, STK3, KRT17, EGFL6, MSLN, HOPX, KLK10, KLF2, CEACAM5, OXR1, PRDX2, VLDLR, BTG1, BPGM, ATP8B1, ZNF136, ADAMTS1, BTN3A1, CEP57, CP,
COMP, PTCH1, SPRR1A, BACE2, SCYL3, ADIRF, MCAM, TMPRSS3, TMEM45A, COMMD3, BBX, PAPSS2, MYLIP, APOD, RPL10, PLCB4, ERGIC2, EIF3E, SCGB1D2, TXNIP, KRT14, BPHL, CASP2, UPK1B, TMEM165,
CYP4B1, WSB1, PUF60, MAT2B, NFIB, STXBP6, GPATCH8, CDKN2A, E2F2, MAP7, COMT, EYA2, PNRC1, PTX3, PTP4A3, KIF5B, DSP, NCOA2, PPIC, KLK11, BTN3A3, KLK8, DOCK4, PTPRN2, GOLT1B,
RGCC, SH3YL1, CEACAM6, S100A8, STUB1, GSTA4, PROM1, TSPAN31, PTGDS, DIP2A, DOCK9, USO1, HMG20B, KRT15, INSM1, LMO4
